# Furin Deficiency mouse GSE11884 sample 595

Organism: Mus musculus
Source: Enrichr library Gene Perturbations from GEO
Set type: genes differentially expressed after knockdown, knockout, mutation or overexpression of the named gene
Resource: http://www.ncbi.nlm.nih.gov/geo/

Up-regulated or higher (347):
Ifi35, Ifi209, Ddit4, LOC100045848, Cox6a1, Gimap4, Helz2, Mat2a, Slirp, Trim28, Crip1, Dapl1, Eif3c, Snhg8, Ndufb6, Pnp, Hnrnpa1, Phf6, Ifi47, Magoh, GM19420, Ccm2, Ptges3, Rpl13, Gm3579,
Psme1, Myl12b, Syf2, Rps12, Ndufb10, Vrk3, Bcap31, Lbr, Eif3d, Rpl26, Mcts1, Gbp3, Rpl32, Rgs2, Sdhb, Hspa1b, Gm10269, Tomm6, Ubald2, Ndufb7, Eif3i, Casp8ap2, Prdx1, Sec61g, Eif1,
Gm10709, Mdh2, Junb, Arid5a, Eeig1, Hspa5, Mcl1, Rp9, Ahsa1, Cnp, Igfbp4, Rps21, Cox7a2l, Ier2, Rpl11, Eif3k, Rpl23a, Polr2g, Dynll1, Hspa1a, Gimap6, Pam16, Cox6c, Ly6a, Atp5f1d,
Gm3150, Rpl18, Rpl14-ps1, Npm1, Ifi27l2a, Socs3, Zfp36, Ran, Rpl24, LOC100044627, A630023P12Rik, Tent5c, Hsph1, Igtp, Gm10335, Ndufa2, Ndufv2, Iigp1, Gm16409, Sec61b, Ccnd2, Snx3, Dnaja1, Gbp7, Ndufb3,
Tagap1, Skp1, Ormdl1, Nfkb1, Rps20, Cacybp, Samd9l, Psmb4, Rps6-ps2, H2az1, Smpdl3a, Akr1b1, Sgk1, Eef1b2, Ppa1, Gbp10, Nlrc5, Chaserr, Ifngr1, Snrpg, H2-Aa, Gpr18, Rpl27a, Rpl34, Gm12508,
Gm10221, Cox6b1, Tomm20, Dedd2, H2-Q6, Eif3f, Rps10, Pdcd5, 2410006H16Rik, Rps24, Txnip, Rps15a, Chchd1, P2ry10, Izumo1r, Rps15, Mycbp2, Naca, Tsc22d3, Rps7, Ndufa6, Pfdn5, Gbp8, Eif3g, Impact,
Ubc, Atp6v1f, Entrep3, Imp3, Psme2, 1110038B12Rik, Slfn8, Rpl10a, Rpl37rt, Mrps34, Rpl36, Hspe1, Psmc4, LOC100504949, Atp5me, Cd69, Ndufb5, Btg2, Rpl27, Gas5, Cxcr4, Psmb9, Cd3g, Ndufb11, Cox7a2,
Plaat3, Rpl38, Calhm6, Gm8203, Irf1, Ndufa13, LOC100503055, Hint1, Trmt112, Anp32b, Cox4i1, Ifi203, Rpl41, Emg1, Sting1, Ms4a6b, Rpl37a, A130040M12Rik, Mrpl30, H2ac23, Cyb5a, Tapbp, Mdh1, Plac8, Dctn3,
Rpl14, Rnf213, Gmfg, Romo1, Irgm2, Igha, Vps28, Lamtor5, Cops9, Tma7, Rps9, Rpl19, Ddx39a, Chordc1, Cdipt, Pqbp1, Ppp1r15a, Hspa8, Selplg, Atp5pf, Stat1, Pomp, Fasn, Atp5mf, Manf,
Srgn, Gimap7, Mndal, Kcnj11, Usp18, H2-T23, Cycs, Nmi, Rpl36al, Rpl36a, Fermt3, Atp5f1e, Cox5a, Psma2, Snx17, Rpl22, Ly6e, Rnf125, Mrpl23, Rpl35, Nop53, Ifi211, Gm5643, Gm6788, BC094435, Phc2,
Ywhab, Ifit1bl1, Uqcrh, Icam1, Polr2k, Rtp4, Snrpb, Cd48, Erdr1x, Nfkbia, Calr, Cct2, Gm9790, Ltb, Sem1, Uspl1, Hsp90ab1, Igkv8-30, H2-Q7, H3f3b, Gapdh, Jak3, Atp5mj, Stip1, Parp9,
Tra2a, Rpn1, Snhg6, Ly6c1, Taf9-ps, Igkv6-23, Prpf8, S100a8, Gstp1, Dek, Tnip1, Parp14, Gpi1, Klf2, Btg1, Rnaset2b, S100a11, Tgtp1, Ndufa8, Sash3, Psmb8, H4c3, Ms4a4c, Snord104, Wdr82,
Jun, Psmb10, Rpl7, Mgst2, Tlr1, Chchd2, Gbp6, S100a9, Nedd8, Slfnlnc, Zfas1, Sarnp, Scand1, Taldo1, Irgm1, H2-T22, Ptpn18, Dusp1, Snx1, AW112010, Srp14, Rps13, Ppdpf, Hspd1, Hsp90aa1,
Ppib, Snrpd2, Gm19579, Gbp2, Akna, Gvin1, H2-M3, Nop10, Cd74, Dtx3l, Cd3d, Scp2, Sell, Ifi27, Snrpf, Psenen, Fos, Eef1d, Dnajb1, Ahsa2, Rtraf

Down-regulated or lower (253):
1200015M12Rik, 2610319H10Rik, 5830469G19Rik, A130071D04Rik, Abhd2, Acin1, Actb, Actg1, Add3, Adgre5, ADSS, Aggf1, Antkmt, Anxa5, Appl2, Arfip1, Arl4c, Arl6ip1, Arpc1b, Arpc2, Arpc5, Atp11b, Atp1b1, Atp1b3, Atp2b1,
Atp5f1a, Atp5f1b, Atp5mc3, Atp6ap2, Atp6v1c1, AW549877, Bcap29, Bcl11b, Bcl2, Btla, C230085N15Rik, Capza2, Casp2, Cast, Cbfb, Ccr7, Cd1d1, Cd28, Cd82, Cept1, Cfl1, Clk1, Cnn2, Coa5, Copb1,
Coro1a, Cpne1, Ctbp1, Ctsd, Ctsw, Cyba, Cytip, D19Ertd409e, Ddx3x, Dgka, Dpysl2, Dtx1, Dync1h1, E330018D03RIK, E430014B02Rik, E430024C06RIK, Eef1a1, Eef2, Eif4a2, Emb, Emp3, Etfa, Ets1, Fam13b, Fam168b,
Fam3c, Fhip2b, Flna, Flot2, Foxo1, Fus, Fxyd5, Gdi1, Gimap8, Glud1, Gm10268, Gm12191, Gm13430, GM19558, Gm2710, Gm5526, Gm5805, Gm7536, Gm8225, Gnai3, Gnb1, Gpr183, H2-K1, Hba-a2, Hbb-b1,
Hmgn1, Hmgn2-ps1, Hnrnpa0, Hnrnpf, Hnrnpu, Hnrnpul1, Hsdl1, Ikzf1, Il17ra, Il7r, Itga6, Itgb2, Ivns1abp, Iws1, Laptm4a, Larp4b, Lef1, Leprotl1, Lgals1, Limd2, Lnpep, LOC381765, LOC630855, LOC665506, Lpar6,
Lrrc8c, Luc7l3, Madd, Man1a, Micu2, Ms4a4b, Msn, Myl6, Mylip, N4bp2, Nap1l4, Nars1, Ngly1, Nptn, Ogt, Osbp, P4hb, Pabpn1, Pbrm1, Pcbp1, Pdha1, Pebp1, Pfn1, Pgk1, Plcxd2,
Polr2b, Polr2m, Ppia, Ppm1b, Ppm1g, Ppm1h, Ppp1cc, Pptc7, Prkcq, Psmb7, Ptp4a2, Ptprc, Rab33b, Rab8b, Rack1, Rap1b, Rap2c, Rasa3, Rfx5, Rnf111, Rnf139, Rnf145, Rnf167, Rpl10, Rpl12,
Rpl13a, Rpl17, Rpl18a, Rpl23, Rpl28, Rpl35a, Rpl39, Rpl4, Rpl5, Rpl6, Rpl7a, Rpl8, Rpl9, Rplp0, Rplp1, Rplp2, Rps11, Rps14, Rps16-ps2, Rps2, Rps26, Rps28, Rps29, Rps3, Rps3a1,
Rps5, Rps6-ps4, Rps8, Rras2, Rtn3, S1pr1, Saraf, Sec16a, Selenop, Shisa5, Slc25a3, Slc25a40, Slc25a46, Slc44a2, Slc7a1, Smad4, Smc4, Snord47, Spcs3, Sptssa, Add1, Srsf5, Ssh2, St8sia6, Stk10,
Stk17b, Taf13, Tcrb-J, Tdrp, Tent4b, Tent5a, Tmem14c, Tmem165, Tmsb4x, Tnks2, Tor4a, Tpt1, Trappc10, Trav12n-2, Trav9d-3, Tspan14, Tuba1b, Uba52, Upf3b, Usf3, Vasp, Vbp1, Vcp, Xist, Zfp740,
Zfp866, Zfp871, Zranb2

Study: GSE11884
